Set: Lncrnas Mrnas Luminal-B Breast GSE139274 1
Species: Mus musculus
Database: Enrichr library RNAseq Automatic GEO Signatures Mouse
Study: GSE139274
Set type: genes differentially expressed between conditions of a GEO RNA-seq study

Up-regulated or higher (250):
Abcb1b, Abcc5, Acap1, Acsl6, Adam32, Adamts14, Adora2a, ADSS, Aif1, Ankrd61, Dao, Ap1g2, Ap2m1-ps, Arhgap15, Arhgap30, Arhgap45, Arpc1b, Atg3, Aurka, Bank1, Batf, Bcl11b, Bgn, Bicdl1, Brca2,
Btk, C1rb, C1s1, C4b, Cacnb3, Cadps, Cbx4, Cchcr1, Cct3-ps1, Cd6, Chml, Cnih4, Commd3, Cop1, Crispld2, Cse1l, Cthrc1, Ctsh, Cxcr3, Cxcr4, Cyba, CYHR1, Cyrib, Cytip, Cyth4,
Dcaf13, Dclre1c, Ddx60, Dennd1b, Dio2, Dmxl2, Dnajc1, Dock10, Dock2, Dync1li1, Dyrk2, Efr3a, Eif3s6-ps4, Emb, Exoc2, Fcrl5, Fer1l4, Fgd3, Fgf11, Fn1, Gadd45g, Gale, Gid8, Gm11424, Gm12397,
Gm12978, Gm15421, Gm20796, Gm28043, Gm28669, Gm42785, Gm5637, Gm6064, Gm7823, Gmip, Gnptab, Gphr, Gpr68, Gprc5a, Grap, Gvin5, H1f4, H2-K1, H2ac13, Hmgb3, Hnrnpf, Hspa14, Hspe1-ps3, Id2, Ier5l,
Igkv1-131, Igkv9-120, Igkv9-124, Ikzf1, Inhba, Ints8, Irf8, Irf9, Itga4, Itgam, Itk, Kcna3, Kcnq3, Kctd5, Khdrbs2, Kif2c, Kin, Klf12, Klhl6, Laptm5, Ltb, Manf, Map3k14, Mapk13, Mapkapk2,
Matk, Mbd4, Mcub, Mif-ps6, Mitd1, Mmp10, Mospd1, Mrps23, Mtbp, Mycbp, N4bp3, Ncf1, Ncs1, Ndc80, Necap1, Nfatc2ip, Nuak2, Nudcd1, P4ha1, Panx1, Paqr6, Parp11, Parp8, Parp9, Pgk1-rs7,
Phkg2, Phtf2, Pik3r3, Pip4k2a, Pitpnm1, Plcb2, Plek, Plxnc1, Pmm2, Polh, Ppp1r14b, Ppp1r16a, Prdm1, Prmt8, Psma6, Psme2, Ptpn1, Ptpn7, Ptprc, Rab37, Racgap1, Rassf5, Rbm3, Rdh19, Rfx5,
Rgs14, Ripor2, Rnf166, Rnf19a, Rnf2, RP23-283I2.2, RP23-324B16.1, Rpl10, Rpl7a-ps8, Rpusd1, Samd3, Samhd1, Scimp, Sec11c, Selenoi, Septin6, Sfmbt2, Sh2d1a, Skap1, Skil, Slc16a3, Slc20a1, Slc35b1, Slc35f2, Slc39a10,
Slc45a3, Slc52a2, Slc6a6, Sms, Spats2, Spock2, Srsf3-ps, Srxn1, St8sia4, Stk17b, Sulf1, Suv39h2, Suz12, Taf2, Tapbpl, Tcea1-ps1, Tcirg1, Tent5c, Tex10, Tfec, Tfrc, Themis, Timm17a, Tk1, Tmem167,
Tmsb10, Tmsb4x, Tor3a, Tox, Tpm3, Tpm3-rs7, Traf1, Traf3ip3, Trbc1, Trgc3, Ttk, Ttc14, Txndc9, Ugcg, Vcam1, Vmp1, Wdfy4, Yif1b, Zap70, Zbtb25, Zfp160, Zfp281, Zfp512b, Zfp595, Zfp7

Down-regulated or lower (250):
2310022B05Rik, Abcc6, Ablim3, Aco1, Aco2, Acss2, Adam33, Adamts5, Adamtsl4, Adcy6, Adcyap1r1, Adgra2, Adgra3, Ak4, Alad, Aldoc, Amotl1, Amotl2, Anxa11, Anxa3, Apcdd1, Arhgef10, Atn1, Atxn1l, Bicral,
Cab39l, Cachd1, Capn8, Ccdc82, Cdh23, Cep112, Clip2, Col15a1, Coro2b, Cpne2, Cps1, Crim1, Crtac1, Cryab, Cspg4, Dab2ip, Dennd2a, Dlst, Dmd, Dmpk, Dmtn, Dnajb2, Dusp6, Ebf2, Ece1,
Egfr, Egr1, Ehd2, Eif2ak4, Eif2d, Elmod3, Hlf, Epha7, Ephx1, Fam13a, Fam184a, Fam219b, Fasn, Fat1, Fbxo25, Fgf10, Fmod, Fndc4, Fosb, Fzd5, Garem1, Ghr, Gm12966, Gm18367, Gm28308,
Gm7901, Gna11, Gprasp2, Gprc5b, Gria3, Gria4, Hdac5, Hibadh, Hif3a, Hoxa3, Hoxa5, Hyi, Id4, Inhbb, Insr, Irs1, Irs2, Irx6, Itprid2, Itpripl1, Jhy, Jun, Kalrn, Kank1, Katnb1,
Kcnab1, Klf15, Klhl21, Lgr4, Limch1, Lims2, Loxl4, Lrig1, Lrig3, Lrp5, Ltbp4, Magi1, Magi2, Man2c1, Maob, Map4k2, Mcc, Megf8, Mfn2, Mgll, Mid1, Mknk2, Mme, Mmut, Mocs1,
Mt1, Mt3, Mtfr1l, Mtmr10, Mtmr12, Mxra7, Myo1c, Nav3, Ndrg2, Nedd4l, Nfib, Nfic, Nfix, Nlgn1, Nova1, Nr3c2, Nsg1, Ntrk2, Nyap1, Ogfrl1, Parva, Pcdh19, Pcdhb17, Pcdhga6, Pcdhgb6,
Pclo, Pcx, Pde11a, Pdzd2, Pdzd8, Peli2, Per1, Pgm2, Phf2, Phlpp1, Pin1rt1, Pink1, Plcd1, Plekhg5, Plekhm3, Ppargc1a, Ppm1l, Prelp, Prickle2, Prkg2, Prkn, Prrg4, Ptpn14, Ptpn21, Ptprf,
Pygb, Rab11b-ps2, Rab33b, Rab3il1, Raver2, Rbpms, Rcan1, Rgcc, Rgmb, Rgs17, Rgs6, Rpl3-ps1, Rras2, Sav1, Selenbp2, Sema4g, Sema6c, Sema6d, Septin14, Sfrp1, Shmt1, Skida1, Skor1, Slc25a4, Slc25a40,
Slc29a1, Slc2a12, Slc48a1, Smim20, Smoc1, Sobp, Sort1, Sox6, Spred2, Spry2, Stard13, Stat5a, Stum, Stxbp1, Sun2, Synm, Syt2, Tacc2, Taf7, Tead1, Tef, Tet1, Tgfbr3, Tlcd2, Tle2,
Tln2, Tmem47, Tmtc1, Tnfrsf21, Tob2, Tom1l2, Tprg1, Trim2, Ttc28, Tub, Twist2, Usf2, Vamp2, Vegfd, Vps4a, Wasf2, Wdr86, Yap1, Ypel3, Zbtb4, Zc3h7b, Zdhhc7, Zfp219, Zfp704, Zfyve9
